# ERBB2_druginhibition_7_GDS2139

Organism: Homo sapiens
Source: Enrichr library Kinase Perturbations from GEO
Set type: genes differentially expressed after knockdown, knockout, mutation or overexpression of the named gene
Resource: http://www.ncbi.nlm.nih.gov/geo/

Up-regulated or higher (300):
ACOT2, ACRV1, ACVR1, ADORA1, AGPAT5, ANAPC16, ANAPC2, ANKRD17, APC, APCDD1, ATG12, ATG4B, ATMIN, ATOX1, BAP1, BBS9, BCAS2, BOC, BOD1L1, BOLA1, BRD1, BSDC1, BSND, BYSL, C2CD2,
C5orf52, CACFD1, CASKIN2, CDK2AP1, CEBPD, CENPQ, CHCHD4, CHEK1, CHFR, CHN2, CLK3, CNOT8, CNPPD1, COL11A2, COL22A1, COX4I1, COX6B1, CPSF4, CPXM2, CTDP1, CTTN, CYP27B1, CYP4F3, DCTPP1, DDX27,
DDX47, DDX59, DEAF1, DEPDC1, DHCR24, DHH, DHX16, DHX9, DIPK1B, DNAI4, DNTTIP1, DTL, DYNC1H1, DYRK3, EDC4, EIF3L, EIF4B, ELF2, EMD, EMG1, EQTN, ERI1, ERI2, ETF1, EVA1A,
F11R, F2RL1, FAM131A, FASTKD5, FGD1, FIZ1, FOXD1, FOXL1, FRMD6, FTSJ1, FZD5, GALK1, GBX2, GLCE, GLE1, GLI2, GLYAT, GTF2E2, GTF2H2, H2AJ, H2AZ1, HASPIN, HHIP, HLA-DOA, HMCES,
HMG20A, HMGXB4, HNRNPAB, HPN, HUNK, ID2, IL17B, ILF3, IMP3, INHBB, IPO4, IPO5, IQGAP3, KDM1A, KHDRBS1, LCMT2, LDHC, LETM1, LIAS, LOC81691, MAEA, MAP1LC3B, MAP4, MAST3, MASTL,
MBNL3, MBTPS1, MCCC2, MCOLN1, MFAP1, MIOS, MPHOSPH8, MRM3, MRPL34, MRPL43, MRPS2, MRPS31, MSH3, MTAP, MTF2, MTRR, MUS81, MYCBP, MYO19, MYOF, NAPA, NCBP2, NCBP3, NDUFA10, NDUFB2,
NELFE, NFX1, NKD1, NKX3-2, NLK, NOP16, NOP56, NOXO1, NSA2, NSUN2, NSUN4, NT5C3B, NUP35, OTC, PABIR1, PALD1, PARP1, PCBP1, PCGF6, PCK2, PCLAF, PECR, PGAP4, PHB2, PHTF1,
PIGC, PIGS, PIMREG, PITHD1, POLDIP2, POLE, POLR2C, POMK, POU3F2, PPARGC1A, PPIH, PRDM4, PRDX2, PRICKLE1, PRMT3, PRPF31, PRPSAP1, PRSS22, PSME3IP1, PUS1, RAB34, RABGAP1, RACK1, RAD54L, RANGRF,
RAPGEF3, RASL10A, RBM42, RCVRN, RERG, RETREG2, RFLNB, RNF19A, ROCK1, RPL13A, RPL21, RPL3, RPL6, RPL7, RPL7A, RPL8, RPS10, RPS26, RPS3, RPS5, RPS7, RPS8, RRM1, RUVBL2, S100A1,
SCRG1, SDHB, SEC24C, SEC61B, SENP3, SETD4, SF3B3, SFTPA1, SH3BP5L, SH3RF1, SKP2, SLC22A1, SLC26A2, SLC60A1, SMAD1, SMYD1, SNAPC5, SNRPD2, SON, SORT1, SOX21, SOX9, SPO11, SPRY1, SRP14,
SRPK3, SRPRA, SSBP2, ST13, ST3GAL2, ST6GALNAC5, STMN3, SWSAP1, SYNE4, SYT5, SYTL4, TBCEL, TBL1XR1, TBL2, TEAD2, TEN1, TFIP11, THOC3, TMEM151B, TMEM216, TOM1L1, TOX, TRIM37, TRIP13, TTC13,
TTC3, TUBB4B, TUBB6, TUFT1, TULP3, TUT1, TXNL4A, UBE2F, UBE3A, UBFD1, UNC119B, USP1, UXS1, VIRMA, VPS16, VPS26B, VTA1, WDR82, ZBTB48, ZC3HC1, ZNF282, ZNF598, ZNF707, ZSCAN22, ZSWIM1

Down-regulated or lower (300):
AANAT, ACY3, ADAM20, ADAMTSL4, ADPRH, ADRA2B, AGTRAP, AGXT, AIPL1, AKR1E2, AMBP, AMN, ANG, ANK1, ANO1, AP2A1, APOC2, ARHGEF40, ARHGEF7, ASCL2, ASIC2, ATG7, ATP1B2, B3GALT6, BAG4,
BATF2, BPHL, BRDT, C16orf89, C1QL1, C9, CA9, CAB39L, CABP4, CACNA1C, CACNG6, CAPN3, CASP7, CBFA2T3, CCDC159, CCDC175, CD37, CD55, CDH15, CDH5, CELSR3, CEND1, CEPT1, CFTR, CHRNB2,
CMPK2, COL3A1, COLQ, CORO6, COX15, CPA2, CREB3L2, CROCC, CSF2, CYP8B1, DAPP1, DELE1, DFFB, DGKE, DHDDS, DHX58, DLX5, DNAJB13, DNAJC5B, DOCK7, DPYD, DRC1, DRC3, DRC8, DUSP18,
DYNC1I1, DYRK1B, ELMO2, ENTPD7, ESM1, ETS1, ETV6, F2RL2, FAM114A1, FAM149B1, FAM181B, FBXW4, FGFR4, FLT3, FOXD4, FRMD4B, FTH1, FUT9, GABRA2, GALNS, GAPDHS, GAST, GATA1, GATA2, GFPT1,
GGCT, GIP, GJA5, GLA, GLDC, GPR146, GPSM3, GRB10, GRB2, GRIP1, HCST, HLX, HORMAD1, HOXD12, HPGD, HRH1, HRH2, HSD17B6, IBSP, IBTK, IDO1, IL18BP, IL25, IL5RA, INPP5D,
IQCC, IRAK1, IRF9, ITGB7, ITPKA, ITSN1, JPH1, KCMF1, KCNJ12, KCNMB1, KCNQ1, KCTD14, KHDC1L, KIAA0513, LAMA1, LAMC2, LDB2, LDLR, LETMD1, LFNG, LPAR1, LTF, LY75, MAGIX, MAP3K3,
MAP4K2, MBOAT2, MEF2D, MEIG1, MEIS2, MKLN1, MSGN1, MYCT1, MYF5, MYL3, MYO1E, MYO1F, NARF, NEU3, NKAIN1, NKTR, NKX2-4, NMBR, NMRK1, NOBOX, NR1D1, NSUN6, NT5M, NTNG1, NTSR1,
NXNL1, NXPH3, OXTR, P2RX1, PARD6A, PARP9, PARVG, PBX1, PCDHB8, PDE3A, PDE6A, PDE7B, PDPN, PDYN, PER3, PFKFB3, PHYHD1, PHYKPL, PICALM, PIGK, PIH1D1, PIK3CD, PKHD1, PLCL2, PLEKHA2,
PLEKHS1, PLIN5, PNCK, PPARA, PPARD, PPP3CA, PRMT2, PSEN1, PTPRJ, RAB3A, RAB3D, RASSF8, REM1, REM2, RFTN2, RNF183, RNF207, RPP21, RPRD2, RRAGD, RUNX3, RUSC1, SAMD11, SAMHD1, SASH3,
SCAMP5, SCN9A, SDC3, SECISBP2L, SEMA3E, SEPTIN11, SERHL2, SERPINB1, SERPINE1, SFMBT1, SFRP5, SH3BP1, SIAE, SIX1, SLC25A19, SLC25A22, SLC30A3, SLC39A3, SLC6A1, SLFN12L, SNN, SNX10, SNX15, SOAT2, SPICE1,
SPRR3, SPRYD7, SRSF2, SSU72, ST6GALNAC4, ST6GALNAC6, STAT5B, STMN4, STXBP1, SUGCT, TAFAZZIN, TAOK3, TAPBPL, TBC1D1, TCP11, TCTN3, TES, TLNRD1, TLR5, TM4SF5, TMCO6, TMEM150A, TNFRSF1B, TNRC6A, TOR3A,
TOR4A, TP53RK, TPD52L3, TRAFD1, TRIM21, TRIM6-TRIM34, TRIM7, TRPM5, TSLIG1, TSPAN15, TUBA4A, UBA7, UBE2N, UPK1A, UQCRFS1, VAMP1, VWA8, WDFY1, XPR1, YPEL1, ZBP1, ZG16, ZNF106, ZNF226, ZNF319

Study: GDS2139
